Organism: Homo sapiens
Source: Harmonizome dataset LINCS L1000 CMAP Signatures of Differentially Expressed Genes for Small Molecules
Set type: small molecule perturbation
Association: gene-small molecule associations by differential expression of gene following small molecule perturbation
Measurement: gene expression by L1000 assay

Increased expression (77):
- OLFM4 (olfactomedin 4)
- SAT1 (spermidine/spermine N1-acetyltransferase 1)
- RNASE1 (ribonuclease A family member 1, pancreatic)
- CTSK (cathepsin K)
- EPAS1 (endothelial PAS domain protein 1)
- SERPINF1 (serpin family F member 1)
- EDEM1 (ER degradation enhancing alpha-mannosidase like protein 1)
- PLVAP (plasmalemma vesicle associated protein)
- ECM1 (extracellular matrix protein 1)
- RAP1GAP (RAP1 GTPase activating protein)
- GLRX (glutaredoxin)
- FILIP1L (filamin A interacting protein 1 like)
- DACH1 (dachshund family transcription factor 1)
- MYH11 (myosin heavy chain 11)
- TRIM2 (tripartite motif containing 2)
- JUND (JunD proto-oncogene, AP-1 transcription factor subunit)
- KLF6 (KLF transcription factor 6)
- TFF3 (trefoil factor 3)
- PLN (phospholamban)
- ZNF91 (zinc finger protein 91)
- NELL2 (neural EGFL like 2)
- FCGBP (Fc gamma binding protein)
- SCD (stearoyl-CoA desaturase)
- WDR45 (WD repeat domain 45)
- SOX9 (SRY-box transcription factor 9)
- FXYD5 (FXYD domain containing ion transport regulator 5)
- MSMO1 (methylsterol monooxygenase 1)
- COMP (cartilage oligomeric matrix protein)
- AZGP1 (alpha-2-glycoprotein 1, zinc-binding)
- THBS4 (thrombospondin 4)
- TIMP1 (TIMP metallopeptidase inhibitor 1)
- DDIT4 (DNA damage inducible transcript 4)
- H2BC21 (H2B clustered histone 21)
- HMGCS1 (3-hydroxy-3-methylglutaryl-CoA synthase 1)
- BTG1 (BTG anti-proliferation factor 1)
- TMEM45A (transmembrane protein 45A)
- F13A1 (coagulation factor XIII A chain)
- PDZK1IP1 (PDZK1 interacting protein 1)
- VEGFA (vascular endothelial growth factor A)
- TXNIP (thioredoxin interacting protein)
- QSOX1 (quiescin sulfhydryl oxidase 1)
- THBS2 (thrombospondin 2)
- SLC2A6 (solute carrier family 2 member 6)
- GPNMB (glycoprotein nmb)
- COL6A2 (collagen type VI alpha 2 chain)
- NFKBIA (NFKB inhibitor alpha)
- SLC7A7 (solute carrier family 7 member 7)
- DUSP5 (dual specificity phosphatase 5)
- CEACAM6 (CEA cell adhesion molecule 6)
- STC1 (stanniocalcin 1)
- INSR (insulin receptor)
- FAP (fibroblast activation protein alpha)
- XIST (X inactive specific transcript)
- SCGB2A2 (secretoglobin family 2A member 2)
- SQLE (squalene epoxidase)
- TRD (T cell receptor delta locus)
- SFRP1 (secreted frizzled related protein 1)
- RBPJ (recombination signal binding protein for immunoglobulin kappa J region)
- LDLR (low density lipoprotein receptor)
- PLIN2 (perilipin 2)
- TFAP2B (transcription factor AP-2 beta)
- DES (desmin)
- TIMP3 (TIMP metallopeptidase inhibitor 3)
- FOXO3 (forkhead box O3)
- CCL5 (C-C motif chemokine ligand 5)
- JUN (Jun proto-oncogene, AP-1 transcription factor subunit)
- SLC6A8 (solute carrier family 6 member 8)
- TRDV3 (T cell receptor delta variable 3)
- SPRY1 (sprouty RTK signaling antagonist 1)
- DUSP6 (dual specificity phosphatase 6)
- ASPN (asporin)
- CCN2 (cellular communication network factor 2)
- KRT18 (keratin 18)
- SLC2A3 (solute carrier family 2 member 3)
- ZFP36L2 (ZFP36 like 2 zinc finger CCCH-type)
- NPTX2 (neuronal pentraxin 2)
- BEX1 (brain expressed X-linked 1)

Decreased expression (101):
RRP1B, NUP62, TSPYL5, ASPM, PSMG1, RACGAP1, PLS1, DMD, DLGAP5, CRYZ, G3BP1, SPC25, CACYBP, PPIF, PRC1, XPO7, FANCI, BUB1, PRPF4, EIF1AX, DNAJC9, NUP98, CENPF, KIF2C, CDK1,
KIF20A, SERBP1, C6orf62, ATAD2, SPDL1, PSIP1, ZWINT, MELK, 1060P11.3, RIDA, DNAJC15, SPR, CDKN2C, TMEM70, SNRNP25, PBK, LAPTM4B, ODC1, PLK1, RCN2, CDKN3, KIF14, XPO1, POP5, TOP2A,
CHPT1, ANP32E, DCK, KIF23, TTK, POLE2, DCPH1, CENPA, MRPL15, NPY, RPRD1A, TMPO, CSE1L, NBN, EED, CCNB2, DNAJA1, NEK2, UBE2C, CHL1, PRAME, SMC2, HLF, CEP55, TPX2,
HACD2, NDC1, SMS, RAB40B, RAD54B, SMC4, DNM1L, DLD, HOXC6, ARL6IP1, LYPLA1, BIRC5, ARPP19, EBNA1BP2, FOLR1, PAICS, AMD1, LDHB, MAD2L1, PCLAF, GGH, GMFB, IFRD2, CCNA2, HEXIM1,
POLR2K

Gene list: BRD-A68061604_-666_MCF7_24.0_h_10.0_um
